BRD-K36772364_8-{[2-oxo-2-(1-pyrrolidinyl)ethyl]thio}quinoline_A375_6.0_h_10.0_um
Homo sapiens, Harmonizome dataset LINCS L1000 CMAP Signatures of Differentially Expressed Genes for Small Molecules

Set type: small molecule perturbation
Association: gene-small molecule associations by differential expression of gene following small molecule perturbation
Measurement: gene expression by L1000 assay

Increased expression (29):
1060P11.3, ABCA8, ADIRF, ADO, AKR1C1, AKR1C2, BGN, CA12, CHAC1, CHI3L2, CPT1A, DCN, DNAJB1, DSP, G0S2, H1-2, H2BC12L, HMOX1, HSPA2, HSPA6, MAPT, PIR, PLA2G2A, PLIN2, PMAIP1,
RBP4, SQSTM1, TSPYL5, UCHL1

Decreased expression (24):
A2M, ASPH, CCNB2, CEMIP2, CXADR, FGF13, FST, GPD1L, GTPBP8, HMG20B, LY6E, MAF, NR2F1, NREP, PDHX, PLAT, PLEKHA5, PSPH, PUF60, RFC5, RPS6KA1, SPARC, STOM, YBX3
